CPC008 VCAP 6H-ncgc00180994-01-10.0
Homo sapiens, Enrichr library LINCS L1000 Chem Pert

Set type: genes differentially expressed after treatment with a drug or compound
Resource: https://clue.io/

Up-regulated or higher (31):
GYS1, ZSCAN16, FBXO11, BATF, NOTCH1, ANGPT2, MAPKBP1, CHRDL1, GYG2, HR44, CRYZ, TGFB2, SKIC2, PROS1, DSG2, GNB5, CLPX, CCDC30, NAXD, XBP1, NPR1, COIL, CHMP6, EP400, ASS1,
ZYX, ZNF512B, DOCK9, MTCL1, FYN, FAM13B

Down-regulated or lower (21):
ABHD2 ABHD5 APEH CAT CCDC144A CCND3 CREBZF DNAI2 EIF3M FXYD3 HPRT1 ITGB5 KIF5C LRRC14 NTRK2 OLFML2B PNMA2 RASGRF1 RPN1 TERF2IP TRIB3
